BRD-K41895714_AS-605240_HEPG2_24_h_1.11_um
Homo sapiens, Harmonizome dataset LINCS L1000 CMAP Signatures of Differentially Expressed Genes for Small Molecules

Set type: small molecule perturbation
Association: gene-small molecule associations by differential expression of gene following small molecule perturbation
Measurement: gene expression by L1000 assay

Increased expression (29):
1060P11.3, ADIRF, AHNAK2, CCN3, CSTA, CYP1B1, DEFB1, ERBB2, GATA3, GSTA4, HDGFL3, HMGCS1, HMGCS2, HMOX1, ID2, ID4, MAF, MT1M, MTSS1, PDCD4, PIK3IP1, PRKCA, PTCH1, PTGES, RETREG1,
RXRA, S100A8, SEMA5A, WWOX

Decreased expression (62):
- PLK2 (polo like kinase 2)
- INPP1 (inositol polyphosphate-1-phosphatase)
- EREG (epiregulin)
- CEMIP (cell migration inducing hyaluronidase 1)
- COL1A2 (collagen type I alpha 2 chain)
- CD200 (CD200 molecule)
- TRIB3 (tribbles pseudokinase 3)
- KRT8 (keratin 8)
- TM4SF1 (transmembrane 4 L six family member 1)
- TSPAN4 (tetraspanin 4)
- ICAM1 (intercellular adhesion molecule 1)
- THBS2 (thrombospondin 2)
- FOSL1 (FOS like 1, AP-1 transcription factor subunit)
- AKAP12 (A-kinase anchoring protein 12)
- SPARC (secreted protein acidic and cysteine rich)
- CCN2 (cellular communication network factor 2)
- ANXA3 (annexin A3)
- IER3 (immediate early response 3)
- TYMS (thymidylate synthetase)
- LAMB1 (laminin subunit beta 1)
- CCN1 (cellular communication network factor 1)
- RGS4 (regulator of G protein signaling 4)
- SLC16A3 (solute carrier family 16 member 3)
- ALDOA (aldolase, fructose-bisphosphate A)
- H2AZ1 (H2A.Z variant histone 1)
- PHLDA1 (pleckstrin homology like domain family A member 1)
- HSD17B11 (hydroxysteroid 17-beta dehydrogenase 11)
- OXA1L (OXA1L mitochondrial inner membrane insertase)
- RGS5 (regulator of G protein signaling 5)
- FHL2 (four and a half LIM domains 2)
- COL3A1 (collagen type III alpha 1 chain)
- EXOSC4 (exosome component 4)
- DUSP6 (dual specificity phosphatase 6)
- PHLDA2 (pleckstrin homology like domain family A member 2)
- TNFRSF21 (TNF receptor superfamily member 21)
- SPRY1 (sprouty RTK signaling antagonist 1)
- CHIC2 (cysteine rich hydrophobic domain 2)
- KRT18 (keratin 18)
- CEMIP2 (cell migration inducing hyaluronidase 2)
- TNFRSF12A (TNF receptor superfamily member 12A)
- TPM2 (tropomyosin 2)
- TFPI (tissue factor pathway inhibitor)
- SNRPB (small nuclear ribonucleoprotein polypeptides B and B1)
- NOP56 (NOP56 ribonucleoprotein)
- SERPINB1 (serpin family B member 1)
- EPHA2 (EPH receptor A2)
- SOX4 (SRY-box transcription factor 4)
- TAGLN (transgelin)
- PLOD2 (procollagen-lysine,2-oxoglutarate 5-dioxygenase 2)
- SERPINE1 (serpin family E member 1)
- IGHM (immunoglobulin heavy constant mu)
- IGFBP7 (insulin like growth factor binding protein 7)
- GLRX (glutaredoxin)
- HLA-DQB1 (major histocompatibility complex, class II, DQ beta 1)
- THBS1 (thrombospondin 1)
- ASPH (aspartate beta-hydroxylase)
- CA2 (carbonic anhydrase 2)
- GDF15 (growth differentiation factor 15)
- CYTL1 (cytokine like 1)
- THY1 (Thy-1 cell surface antigen)
- RND3 (Rho family GTPase 3)
- NID1 (nidogen 1)
